BB-08-WM33_1uM
Homo sapiens, Harmonizome dataset NIBR DRUG-seq U2OS MoA Box Gene Expression Profiles

Dose=1uM, AM 281, CNR1 antagonist targeting CNR1 (Novartis, 4302962)

Link: https://pubchem.ncbi.nlm.nih.gov/compound/4302962
Set type: drug perturbation
Association: gene-drug perturbation associations by differential expression of gene following drug perturbation
Measurement: gene expression by RNA-seq

Increased expression (83):
RPS27, MT1E, COX6B1, RPLP1, RPL37A, RPS15, NDUFA9, RPLP2, RPS14, FAU, TMEM258, RPL37, CISD3, UBA52, UQCR10, RPL18A, ELOB, TMSB10, RPL28, MYL2, RPL38, LAMTOR1, SSR4, SNRPD2, ROMO1,
RPS15A, COX8A, RPL18, PSMB6, C19orf33, PFDN5, RPL35A, UQCR11, NDUFB7, LAGE3, RPS3, RPLP0, IFI27L2, RPS19, RPS21, POLR2L, NDUFB10, GSTO1, YIF1A, UQCC3, VPS28, NDUFA11, COX6A1, GSTP1, RPL35,
CHMP2A, RPL19, MZT2B, SCAND1, TALDO1, FTL, SELENOW, HDGF, IMPDH2, RPS18, PRDX5, UBB, RPL41, RPL15, NHP2, RPS10, NME1, NF2, IFITM3, RPS29, C12orf57, ZNRD2, RPS5, S100A6, HMGA1,
RPL36, LSM7, RPS9, TBCB, MRPL41, NDUFA3, LAMTOR4, SNF8

Decreased expression (24):
KPNB1, PIP5K1A, AGGF1, SERTAD4, CCN2, HNRNPF, COL1A1, MCM3, ACTG1, PKM, RBM48, IFT54, KAT14, ABCD4, LRRC37B, CPA4, FHL2, TGOLN2, SMTN, TARDBP, PMEPA1, SERPINE1, TIAM2, HLA-B
